# CRCGN010_HEPG2_24H:E16

Organism: Homo sapiens
Source: Harmonizome dataset Carcinogenome Chemical Perturbation Carcinogenicity Signatures
Set type: small molecule perturbation
Association: gene-small molecule perturbation associations by differential expression of gene following small molecule perturbation
Measurement: gene expression by L1000 assay

2-methyl-4-oxo-3-(2-propynyl)-2-cyclopenten-1-yl 2,2-dimethyl-3-(2-methyl-1-propenyl)cyclopropanecarboxylate 2.65 um perturbation at 24 h in HEPG2 (Carcinogenome)

Increased expression (30):
CXCL2 LOC122526780 MINDY1 GPER1 CHN1 DYNLT3 PLSCR1 MEST TBXA2R NOSIP HSPA1A RELB NR3C1 ICAM1 PEX11A IKBKE COPS7A XPNPEP1 GPATCH8 KIF5C SATB1 CCNA1 E2F2 NOTCH1 ABCC5
CEP57 DDX10 GATA2 MSRA CXCL8

Decreased expression (24):
- TLR4 (toll like receptor 4)
- IARS2 (isoleucyl-tRNA synthetase 2, mitochondrial)
- RNF167 (ring finger protein 167)
- ZDHHC6 (zDHHC palmitoyltransferase 6)
- LDHD (lactate dehydrogenase D)
- ITFG1 (integrin alpha FG-GAP repeat containing 1)
- PCK2 (phosphoenolpyruvate carboxykinase 2, mitochondrial)
- CDC25B (cell division cycle 25B)
- NRIP1 (nuclear receptor interacting protein 1)
- PPP2R5E (protein phosphatase 2 regulatory subunit B'epsilon)
- GNAS (GNAS complex locus)
- TLCD3A (TLC domain containing 3A)
- EDEM1 (ER degradation enhancing alpha-mannosidase like protein 1)
- DNAJA3 (DnaJ heat shock protein family (Hsp40) member A3)
- USP6NL (USP6 N-terminal like)
- LOC124907782 (dual specificity protein phosphatase 22)
- PCNA (proliferating cell nuclear antigen)
- MRPS2 (mitochondrial ribosomal protein S2)
- ST6GALNAC2 (ST6 N-acetylgalactosaminide alpha-2,6-sialyltransferase 2)
- HEATR1 (HEAT repeat containing 1)
- MPV17L-BMERB1 (MPV17L-BMERB1 readthrough)
- NVL (nuclear VCP like)
- DSG2 (desmoglein 2)
- SPAG4 (sperm associated antigen 4)
